Gene list: BRD-K73125384_Acetic acid N-(2-methoxy-phenyl)-N-[3-oxo-3H-benzo[b]thiophen-(2Z)-ylidene]-hydrazide_MCF7_24.0_h_10.0_um
Species: Homo sapiens
Database: Harmonizome dataset LINCS L1000 CMAP Signatures of Differentially Expressed Genes for Small Molecules
Set type: small molecule perturbation
Association: gene-small molecule associations by differential expression of gene following small molecule perturbation
Measurement: gene expression by L1000 assay

Increased expression (91):
1060P11.3, ABCB6, ABCC1, ABCC3, ABHD4, ACKR3, ADD3, AKAP12, AKR1B1, AKR1B10, AKR1C1, AKR1C2, AKR1C3, ALDH3A1, ANXA1, ATF3, ATP2B1, ATP6V0E1, BAG2, CBR3, CBS, CD302, CES1, CLU, CPT1A,
CYP1A1, CYP1B1, CYP4F11, DDIT4, EPHX1, FCGBP, FTH1, FZD7, G6PD, GAA, GATM, GCLC, GCLM, GNG11, GPM6B, GPX2, GSTM1, GSTM2, GSTM3, GULP1, HEY1, HMOX1, ID1, KYNU, LY75,
MACIR, MAP1B, ME1, MEGF9, MN1, MVP, NAMPT, NEFH, NID1, NLGN4X, NQO1, NRCAM, PDGFD, PGD, PIR, POPDC3, RAP1GAP, RCN1, RPL37A, RPL38, RPS11, SLC35G2, SLC7A11, SNAI2, SOX9,
SQSTM1, TAC1, TALDO1, TFAP2A, TGFBI, THBD, TIPARP, TKT, TRIM16, TSKU, TSPO, TUBB2B, TXN, TXNRD1, UCHL1, ZIC1

Decreased expression (40):
TGFBR3, EIF4G1, LUM, SNX10, COL4A5, SCUBE2, SPON1, PDLIM5, SLC39A6, GNAS, FHL2, CD24, SPINT2, ANKRD36B, IL13RA1, KDM4B, HLA-DQA1, SLC1A1, EVL, ARHGDIB, TSPAN13, MYBL1, BANK1, TNFSF10, YME1L1,
POSTN, SH3BGRL, SACM1L, IGLV2-23, KRT15, SON, PRSS23, CRYBG1, TM7SF2, LEF1, H1-2, ADCY1, EZR, TPD52, SEC14L1
